Gene set: CPC006 HCC515 24H-endo-iwr 1-10.0
Species: Homo sapiens
Database: Enrichr library LINCS L1000 Chem Pert
Set type: genes differentially expressed after treatment with a drug or compound
Resource: https://clue.io/

Up-regulated or higher (13):
- AKAP13 (A-kinase anchoring protein 13)
- APOC1 (apolipoprotein C1)
- CADM4 (cell adhesion molecule 4)
- CLCNKB (chloride voltage-gated channel Kb)
- DCAF11 (DDB1 and CUL4 associated factor 11)
- EFCAB11 (EF-hand calcium binding domain 11)
- EIF1AX (eukaryotic translation initiation factor 1A X-linked)
- EPAS1 (endothelial PAS domain protein 1)
- FOXF1 (forkhead box F1)
- GCLC (glutamate-cysteine ligase catalytic subunit)
- IL16 (interleukin 16)
- L1CAM (L1 cell adhesion molecule)
- PMAIP1 (phorbol-12-myristate-13-acetate-induced protein 1)

Down-regulated or lower (5):
GPLD1, GULP1, ADAMTS2, BTD, TAF6
